Organism: Mus musculus
Source: Enrichr library Gene Perturbations from GEO
Set type: genes differentially expressed after knockdown, knockout, mutation or overexpression of the named gene
Resource: http://www.ncbi.nlm.nih.gov/geo/

Up-regulated or higher (284):
3830612M24, Abhd17a, Acaa1a, Acly, Acp7, Acta2, Adamts2, Add3, Adipor1, Agpat4, Akap12, Amfr, Anxa5, Ap2s1, Ap3d1, App, Appbp2, Arl6ip1, Arln, Atp1b1, Atp1b2, Atp5f1b, Atp5f1c, BC002163, Calr,
Capn6, Capns1, Carhsp1, Casp6, Cbfb, Cct4, Cct6a, Cd9, Cdc42bpb, Cdca7, Cdk4, Cdo1, Cenpv, Chaf1b, Cited1, Ckb, Clptm1, Clptm1l, Col1a1, Col5a1, Cops6, Cops8, Cox5b, Cox6a1, Cpe,
Cstb, Ctnna1, Dbp, Ddx39b, Dlk1, E2f1, Ech1, Edf1, Edn1, Eif4ebp2, Eif4g1, Eln, Elovl5, Emc10, Eno1, Erdr1x, Erp29, Esco2, Esyt3, Exosc5, Ext1, Fblim1, Fbln1, Fen1, Fkbp1a,
Fkbp4, Fntb, Foxq1, Fth1, Gab1, Gabarap, Garre1, Gars1, Gas6, Get3, Gm2a, Gnai2, Gnb1, Gnb2, Gpc3, Gpx1, Gsta4, Gstm7, H19, H2ac10, H2ac11, H2ac12, H2ac13, H2ac15, H2ac7,
H2az1, H3f3a, Hba-a1, Hbb-bs, Hbb-bt, Hint1, HIST1H2AP, Hjurp, Hnrnpl, Htra3, Hyal2, Ifitm2, Igfbp5, Ildr2, Ilk, Inha, Inppl1, Ipo4, Itm2b, Itprid2, Josd1, Lbh, Lgals1, Lgmn, Llgl1,
Lmnb1, Maged1, Maged2, Mapk14, Marcks, Mcm2, Mcm4, Mcm6, Mfap4, Mfge8, Mia2, Mid1ip1, Mif, Mmp14, Mrpl28, Mrpl34, Mrps12, Mrps35, Msh6, Mt1, Mt3, Mtpn, Myadm, Myl9, Mylk,
Myo7a, Ndufa10, Ndufa3, Ndufc2, Ndufs8, Nedd9, Npm1, Orc6, Oxct1, Pald1, Papss1, Pard6g, Parp1, Pcbp1, Pdlim3, Pdpn, Pds5b, Pex39, Pfn1, Pgp, Pkia, Pkm, Plekho2, Plpp3, Pold2,
Polr2f, Ppm1g, Ppp1ca, Ppp1r18, Ppp2cb, Ppp2r1a, Prdx4, Prkacb, Prmt2, Cap1, Psma7, Psmb3, Psmd1, Psmd8, Psme3, Qrich1, Rab31, Raly, Rasa1, Rbp1, Rhou, Rnaseh2b, Rnf130, Rnf44, Rp9,
Rpa1, Rpa3, Rpl10a, Rpl18, Rpl35, Rplp1, Rplp2, Rps11, Rps15, Rps2, Rps26, Rps4x, Rps5, Rtn3, Ryk, Samd4b, Scaf1, Scara3, Sct, Septin11, Serbp1, Serp1, Serpinh1, Sf3b2, Sirt1,
Siva1, Slc25a33, Slc25a5, Slc30a5, Slc68a1, Snrpd2, Snx6, Sox4, Sparc, Srsf1, Ssr3, Stip1, Svbp, Syap1, Taldo1, Tceal8, Tcf21, Tex9, Tfdp1, Tfg, Tgm2, Timp2, Tmbim6, Tmem114, Tmem184b,
Tmem59, Tmsb10, Tpbgl, Tpm1, Tpst1, Trim28, Trir, Tst, Ttc7b, Tuba1b, Tuba3a, Tuba3b, Tubb4b, Tubb5, Tubgcp2, Tufm, Uap1, Uba1, Ube2o, Ubg, Uchl1, Ugcg, Uqcr11, Uqcrc1, Vcp,
Vim, Vkorc1, Wasf1, Wdr6, Wfdc2, Wsb1, Wsb2, Ywhah, Zyx

Down-regulated or lower (316):
1700123O20Rik 2810025M15Rik 4930453N24Rik 9930031P18Rik Abhd4 Adissp Adprh Akr1b8 Alad Alas1 Aldh3a1 Anapc16 Anapc4 Antkmt Aplp2 Arglu1 Arhgef3 Arih2 Arpc3 Asz1 Atg101 Atosa Atp1a1 Atp1b3 Atp5if1
Atp5mc3 Atp5mf Atp5mg Atp5mj Atraid B2m B9d1 Banf1 Btaf1 Calm3 Casc3 Ccs Cd151 Cd164 Cd59a Cd81 Cetn3 Chchd1 Cirbp Clgn Colgalt1 Copb2 Cops9 Cox6b1 Cox8c
Coxfa4 Coxfa4l3 Cst12 Cst9 Ctsh Cyp17a1 Cyp2s1 Dad1 Dbi Dcn Ddit4 Ddx25 Defb19 Defb36 Defb45 Degs1 Diablo Dmrtc1c1 Dnajc15 Dnajc7 Dnttip1 Dpep3 Drd4 Dynlt2b Eef1a1
Egr1 Eif1 Eif1b Eif2b3 Eif3f Eif4a1 Eif5 Emc4 Eppin Erh Errfi1 Fabp9 Fads1 Fam236c Fam53a Fbxo6 Fbxw5 Fcgrt Fcho2 Garnl3 Gja1 Gm10029 Gm10052 Gm6548 Gm6988
Gpat2 Grina Gstm2 Gtf2f2 Gtf2h1 Gtpbp4 H2ac22 H3f3b Hacd3 Hat1 Hgsnat Hibadh Hmgcs2 Hsd17b1 Hsd17b8 Hsp90b1 Hspa2 Hspa9 Igf2 Jmjd6 Kctd19 Klf9 Klhdc2 Krtcap2 Laptm4a
Ldhc Lemd2 Lmo4 Lsm3 Lypla2 Mapre1 Mat2a Matr3 Med10 Meiob Mfsd2a Mgarp Mgp Mien1 Mir17hg Mns1 Morf4l1 Morf4l2 Mrpl33 Mrpl36 Mrpl46 Mrps17 Mrps24 mt-Cytb mt-Nd1
mt-Nd4 Mtres1 Nbdy Ndn Ndufa1 Ndufa13 Ndufa2 Ndufa5 Ndufa6 Ndufb3 Ndufs6 Ndufv2 Nedd8 Nfyc Ngdn Nme1 Noazfp Nol12 Npm3 Npm3-ps1 Nrbp2 Nrdc Nsmce1 Nudc Nup205
Oat Osr2 Pappa Parl Pcbp4 Pfdn2 Pfdn5 Pgs1 Phf5a Phf7 Pigbos1 Pip4p1 Piwil2 Poldip2 Pomp Pop4 Ppia Ppib Ppp2ca Prdx1 Prkar1a Prss35 Prss50 Psat1 Psma2
Psma4 Psmb2 Psmb6 Psmc2 Psmc3ip Psmd13 Psmd4 Pttg1ip Pwwp3a Rab11b Rab26os Rab2a Rbx1 Rhox5 Rn18s Rnu6 Rpl12 Rpl23 Rpl24 Rpl26 Rpl27 Rpl27a Rpl3 Rpl31 Rpl32
Rpl34 Rpl36a Rpl37 Rpl38 Rpl39 Rpl41 Rpn2 Rps10 Rps12 Rps14 Rps16 Rps21 Rps24 Rps25 Rps27l Rps29 Rps7 Rps8 Rps9 Rsph1 Rtraf S100a11 Sbk1 Scamp1 Scamp2
Sccpdh Sec11a Sec61g Selenos Sem1 Sif1 Slc25a45 Slc4a2 Snrpd3 Sod2 Sohlh1 Spcs1 Spop Srr Srsf5 Srsf9 Ssna1 Sspn Ssu72 Stag3 Stx1a Sugp1 Sugp2 Supt16 Supt4b
Syce3 Taf7l Tbca Tbk1 Tcea2 Tceal9 Tdrd9 Tex101 Tex19.2 Tex30 Timm8b Tmbim4 Tmed9 Tmem11 Tmem147 Tmem200b Tmem50a Tomm7 Trmt10a Tulp2 Ubb Uba52 Ubl5 Ubxn1 Unc13b
Upf2 Uqcr10 Uqcrc2 Uqcrh Use1 Vdac3 Vps28 Wbp2 Wfdc1 Wfdc10 Xlr4a Ywhab Zcrb1 Zfas1 Zfyve21 Zranb2

Gene set: Rb1 KO mouse GSE22234 sample 2685
Study: GSE22234
